Organism: Homo sapiens
Source: Enrichr library Table Mining of CRISPR Studies
Set type: hits from tables of published CRISPR screens

Genes (39):
- ADAMTS3 (ADAM metallopeptidase with thrombospondin type 1 motif 3)
- ADCY9 (adenylate cyclase 9)
- ANKS6 (ankyrin repeat and sterile alpha motif domain containing 6)
- ATP11A (ATPase phospholipid transporting 11A)
- BRD2 (bromodomain containing 2)
- CAMSAP3 (calmodulin regulated spectrin associated protein family member 3)
- CELF4 (CUGBP Elav-like family member 4)
- CERT1 (ceramide transporter 1)
- CHST11 (carbohydrate sulfotransferase 11)
- CHTOP (chromatin target of PRMT1)
- CIRSR (corepressor of RBPJ and splicing regulator)
- CMIP (c-Maf inducing protein)
- CPT2 (carnitine palmitoyltransferase 2)
- DBN1 (drebrin 1)
- DHX35 (DEAH-box helicase 35)
- EXOC3L2 (exocyst complex component 3 like 2)
- HM13 (histocompatibility minor 13)
- KIFBP (kinesin family binding protein)
- MYBPHL (myosin binding protein H like)
- NPAT (nuclear protein, coactivator of histone transcription)
- NSUN2 (NOP2/Sun RNA methyltransferase 2)
- NXN (nucleoredoxin)
- OTUD7B (OTU deubiquitinase 7B)
- PDZK1 (PDZ domain containing 1)
- POLB (DNA polymerase beta)
- PRRC2B (proline rich coiled-coil 2B)
- PSPH (phosphoserine phosphatase)
- PTH1R (parathyroid hormone 1 receptor)
- RUNDC1 (RUN domain containing 1)
- SH3PXD2A (SH3 and PX domains 2A)
- SLC25A20 (solute carrier family 25 member 20)
- SLC5A7 (solute carrier family 5 member 7)
- SMG9 (SMG9 nonsense mediated mRNA decay factor)
- SMPD4 (sphingomyelin phosphodiesterase 4)
- SSR2 (signal sequence receptor subunit 2)
- TCF7L2 (transcription factor 7 like 2)
- TENT5C (terminal nucleotidyltransferase 5C)
- TRAF6 (TNF receptor associated factor 6)
- UNK (unk zinc finger)

Gene list: Symbol studied subviable mgi informatics, PMC5159622 (Table1)
Study: PMC5159622
